GSE240109 0 V 1 SORAFENIB HUMAN
Homo sapiens, Enrichr library RummaGEO DrugPerturbations 2025

Study: GSE240109
Set type: genes differentially expressed after treatment with a drug or compound
Resource: https://rummageo.com/

Up-regulated or higher (220):
ABHD12, ACKR3, ADAMTS7, ADGRG1, AKR1B1, AMDHD2, AMIGO2, ANXA2, ARFIP2, ARHGEF5, ARID3A, ARL16, ARPC1B, ATOSB, ATP13A2, AXL, BCAP31, BCL2L1, BCL9L, BOC, C11orf86, C19orf33, C1orf116, C1S, C8orf74,
CABLES1, CANT1, CARD11, CAVIN1, CCDC69, CCR7, CD151, CD63, CD69, CDC42BPG, CDC42EP2, CDPF1, CEP170B, CERK, CES1, CFAP206, CHLSN, CHPF, CHPF2, CNN2, CNOT12, COL17A1, CREB3L4, CTSA, CTSZ,
CUEDC1, CX3CR1, CYP27A1, DAPK3, DGCR2, DHCR24, DKK3, DMAP1, DNAJB12, DNAJC5, ECE1, EEPD1, EFHD2, EPHA2, FAAP100, FAM89B, FBLIM1, FLNC, FOXP4, FSTL3, FZR1, GADD45G, GALNT2, GJA9, GLMP,
GLTP, GMPPA, GORASP1, HEPH, HGS, HM13, HNF1A, HOXC5, HRNR, HSF1, HYI, IGF2R, IL32, INAVA, JDP2, KCNN2, KCTD11, KIF3C, KIRREL1, KRT7, LAMP1, LEF1, LILRA6, LMAN2, LPAR5,
LPXN, LRP3, LRPAP1, LYPLA2, MALL, MAP3K11, MAP7D1, MBD6, MBOAT7, MFGE8, MFSD12, MGAT4B, MICALL2, MMP2, MMP24, MRPL14, MRTFA, MYDGF, MYORG, NAPSA, NCDN, NICOL1, NPB, NUMBL, OR2B6,
OSBPL7, P4HB, PANX2, PCDH1, PCED1B, PDXK, PGAP6, PHLDB1, PHRF1, PLCD3, PLEKHO1, PLXNA1, PMEPA1, PPAN-P2RY11, PPP1R12C, PPP1R14B, PPP1R18, PRMT2IP, PSKH1, PTHLH, PTPN23, PTPRB, RAB15, RALYL, RER1,
RHAG, RHOC, RHOD, RNF185, RPL10L, S100A10, S100A4, SACK1H, SCAF1, SCAND1, SCO2, SDC4, SDCBP2, SEC16A, SELENOH, SELENON, SERINC2, SERPINH1, SH3BGRL3, SHISA8, SIRT7, SLC10A3, SLC35F1, SLC38A7, SLC43A2,
SMG5, SMIM29, SMPD1, SNPH, SPATA22, SPNS1, SPOCD1, SPSB1, SRC, SUMF1, SURF4, SYDE1, SYNPO, TCF25, TCTA, TMEM115, TMEM119, TMEM165, TMEM184A, TNIP2, TNPO2, TPD52L2, TRAF4, TRIM21, TRIM8,
TSPAN14, TSPAN15, TSPAN32, TTYH2, TUBB2B, TUFT1, TXNDC17, UBE2L5, UBL4A, UBL5, UPK1A, URM1, USP22, VOPP1, ZBTB47, ZFYVE27, ZMIZ2, ZNF18, ZNF319, ZNF622

Down-regulated or lower (174):
ABCB7, ACVR2B, ADGRG3, ADGRG6, ALG11, ALX1, ANAPC1, ARHGEF12, ASPH, ATE1, ATF7IP, ATP6V1A, ATXN7, C4orf17, C5, CACUL1, CCDC117, CCNG1, CERS6, CHD6, CKAP5, CNOT1, COG5, COL10A1, CSNK2A3,
CUL4B, DARS2, DBT, DCAF6, DDHD2, DDX10, DIP2B, DOCK1, ECPAS, EIF2AK4, EIF2S3, EIF4G3, EML4, EPB41L5, ERC2, ETFDH, F13A1, FRMD4B, FYCO1, GOLGA6B, GPHN, GTF2I, GUCA1ANB-GUCA1A, GYG1, HERC1,
HIPK1, HIPK3, HMBOX1, HP1BP3, HPS3, HSPA9, IARS1, IARS2, IFT38, IFT56, INO80, INSL6, KAT6B, KIF1B, KMT2A, LARS1, LDAH, LGALSL, LONRF1, LRP6, MAP3K4, MAP3K5, MAPK9, MAPRE2, MCM9,
MDN1, MED14, MGA, MID2, MLLT10, MRC1, MSI2, MTUS1, MUC17, MVK, MYH10, NCOA3, NCOR1, NFATC3, NIPSNAP2, NOVA1, NSD1, NUP133, PAEP, PARN, PCDHGA11, PCMTD2, PDLIM5, PEAK1, PELI1,
PER3, PHKA1, PHKB, PIAS1, PLEKHA1, PMAIP1, POC1B, POLR3B, PPP1R15B, PTCD2, PTK2, PTPRG, RAB3GAP1, RAPGEF5, RBM15, RBPJ, RCOR1, RDM1, RHOBTB3, RHOT1, RNF111, RNF169, RORA, RSBN1L, RSL1D1,
RUMY3, S100PBP, SBF2, SKAP2, SLC19A1, SNW1, SPAG9, SQLE, SSH2, ST13, SUSD4, SWAP70, SYTL5, TAOK3, TAS2R30, TBC1D4, TBX10, TCEA1, THADA, TLR10, TMED10, TMEM263, TMEM86A, TNIK, TP53BP2,
TRIM44, UGDH, UGT2A1, UPF3A, USP28, USP32, USP48, USP6NL, VWA8, WDFY3, WDR11, WDR19, WDR35, WDR41, WDR48, WDR7, WWTR1, XPO7, XPOT, ZC3H11A, ZNF236, ZNF285, ZNF318, ZNF367
